# CPC002 PC3 6H-formoterol hemifumarate-10.0

Organism: Homo sapiens
Source: Enrichr library LINCS L1000 Chem Pert
Set type: genes differentially expressed after treatment with a drug or compound
Resource: https://clue.io/

Up-regulated or higher (23):
- ADCYAP1 (adenylate cyclase activating polypeptide 1)
- ALOX5AP (arachidonate 5-lipoxygenase activating protein)
- APBA1 (amyloid beta precursor protein binding family A member 1)
- AURKA (aurora kinase A)
- BIRC2 (baculoviral IAP repeat containing 2)
- CCDC144A (coiled-coil domain containing 144A)
- CDKN1A (cyclin dependent kinase inhibitor 1A)
- CEP135 (centrosomal protein 135)
- CFH (complement factor H)
- CYP51A1 (cytochrome P450 family 51 subfamily A member 1)
- DMWD (DM1 locus, WD repeat containing)
- DPM2 (dolichyl-phosphate mannosyltransferase subunit 2, regulatory)
- ESR1 (estrogen receptor 1)
- FBXO11 (F-box protein 11)
- GTF2H3 (general transcription factor IIH subunit 3)
- HSPH1 (heat shock protein family H (Hsp110) member 1)
- IGHM (immunoglobulin heavy constant mu)
- PAX8 (paired box 8)
- PLS1 (plastin 1)
- PTK2B (protein tyrosine kinase 2 beta)
- RAI14 (retinoic acid induced 14)
- SLC14A2 (solute carrier family 14 member 2)
- VAV3 (vav guanine nucleotide exchange factor 3)

Down-regulated or lower (12):
- ZNF787 (zinc finger protein 787)
- ISG20L2 (interferon stimulated exonuclease gene 20 like 2)
- PPFIBP2 (PPFIB scaffold protein 2)
- CNOT4 (CCR4-NOT transcription complex subunit 4)
- APOA1 (apolipoprotein A1)
- IFNW1 (interferon omega 1)
- ELOVL6 (ELOVL fatty acid elongase 6)
- RPS16 (ribosomal protein S16)
- PPIA (peptidylprolyl isomerase A)
- ISL1 (ISL LIM homeobox 1)
- ALDH1A2 (aldehyde dehydrogenase 1 family member A2)
- KCNF1 (potassium voltage-gated channel modifier subfamily F member 1)
